# copper sulfate-459

Organism: Homo sapiens
Source: Enrichr library Old CMAP
Set type: genes differentially expressed after treatment with a drug or compound
Resource: http://www.broadinstitute.org/cmap/

Up-regulated or higher (100):
BMAL1, BICRA, TAOK2, AGPAT2, ANKRD12, LOC339047, ZZEF1, SLC1A3, VPS39, RBM25, FASTK, FKBP8, ZFX, NEU3, AVEN, NR4A1, CDK16, SMO, NPDC1, OGA, RING1, RBPJ, CXCL8, CYCS, GTF2F2,
TPP2, NFKBIA, TPT1, GNAQ, GPR3, TRAK1, RPS11, AGFG1, TMEM161A, ATXN2, API5, SRD5A1, TBX2, ADM2, SURF2, CSRP2, NELL2, E2F1, SRC, ADCY1, FUBP3, CCNP, SH3GL1, GSK3A, CNKSR1,
RPL13, CDC27, DMXL2, HCG2P7, WDR19, CIAO1, FAM50B, CCN2, CLCN7, MINDY3, COMMD9, HPGD, HLA-C, RBM10, EMC1, TMPRSS5, NOTCH1, CD58, NT5E, PBX2, SLC23A2, ORC3, CXCL2, ASB13, GK,
MAPKBP1, AHI1, CDH3, STAG1, GLG1, HACD1, SENP5, PPP2R5B, AP3M2, TREX1, TWSG1, ARPC4, ZNF460, SLC12A4, TNFRSF13B, CAMKV, SMC2, RPLP2, SCAMP1, C6orf62, BSCL2, LRRC41, APAF1, RPL14, UBN1

Down-regulated or lower (100):
ZBTB25, SLC24A2, YBX2, SSUH2, PCNT, PAQR4, TRIM25, KLF3, CDIPT, HDAC5, TMEM183A, OSGEPL1, PF4, REEP4, GSTZ1, FLRT1, LOC100127972, C1QTNF1, PHC1, CTNNBIP1, RBM4B, CLPB, LY86, SLC27A3, RNF185,
SALL2, ABHD3, IL7R, JOSD1, KLK6, TRAF6, NFKBIL1, ATF7, AP1B1, CAPN15, GK2, PCSK7, IGKV1D-13, NCS1, SUSD4, OR2C1, CILP, OLFML2A, SLC6A4, CTSE, HOXC4, LGALS13, TOMM22, UPK2, UQCC1,
VIPR1, NOC4L, GLRA2, PLCD1, TOLLIP, GRM6, CPTP, FOXC1, G6PC2, FAAP100, PLEKHO2, MYL12B, TULP2, CASC3, H4C11, HOMER1, PEX13, ZNF280A, LY6G6C, NRIP3, HDAC3, MINDY1, TNS2, UBE2NL, ADCY6,
SLC5A5, TFAP4, YPEL1, ADRA2B, EIF2AK2, RFWD3, RNF141, PADI1, PRSS8, NEUROD2, ELAVL4, RASSF8, DNMT3B, CAPG, SOX21, NME6, FGL1, IFI35, STRA13, IPO8, FIP1L1, PTPN7, PPL, NEU1, FKBP10
